GSE182680,GSE182683 7 V 9 DEXAMETHASONE HUMAN
Homo sapiens, Enrichr library RummaGEO DrugPerturbations 2025

Study: GSE182680, GSE182683
Set type: genes differentially expressed after treatment with a drug or compound
Resource: https://rummageo.com/

Up-regulated or higher (1251):
RAP1GAP2, CYTH1, TSPYL1, TRIM5, ZNF189, ZNF160, ZFP36L2, STK36, ZNF491, SBF2, KLK15, P2RX5, ZNF554, MAP3K4, DCAF8, PTPRF, ASAP3, KRABD2, TEP1, BSDC1, OSER1, EPG5, TPM2, KIZ, SLC22A5,
ASS1, PDXDC1, ZNF772, RPS4X, RPL14, AASDH, S1PR1, SAT2, MACF1, TAGAP, NBEA, FBN1, CR2, ZNFX1, PLXDC1, PICK1, SLC6A6, RAG1, CLCN7, RIGI, MAP1LC3B, RPL26, OXCT2, DNAJB2, COX14,
ABCA3, MRFAP1, PHF8, TNIP1, MTMR4, CASP9, EYA3, KLF13, RCN3, CKB, CCR9, TRIM39, BBS1, RC3H1, TSPAN33, SLC35E2B, LYST, CUL4A, FAM174B, RIMS3, MYO15B, KDM4A, VPS13D, AKAP3, FAM219B,
ADGRE5, PFKFB3, ANGEL1, TECPR1, FBXO32, PPP1R12B, ZNF641, PIK3C2B, KIF3B, ZNF343, SEC31B, RNF216, APBB3, ARHGEF18, SLCO1A2, USP36, NBPF11, ATG4B, BAZ2B, PARP6, TBC1D2, ZNF345, FOXO3B, TBC1D10C, ZNF211,
SLC45A3, SYTL1, PRDM4, PAX2, SYNE1, COL16A1, DPEP1, LETMD1, ARMCX3, KANK1, SERPINH1, WNK2, RPL34, HERPUD1, ZNF317, ARHGEF11, PEX5, KDM6B, SEMA4G, ATG2A, INO80B, DLGAP4, FSCN1, GPC2, YKT6,
RESF1, RPS12, DUS2, MTA3, MEX3A, CYTH2, CXCL1, TAF1, RRBP1, GOLGA7B, ARHGEF26, H2AC6, DYNC1LI2, HLA-F, DYSF, TMT1A, FCHO2, EGFL7, MTMR9, RPL31, UAP1L1, ZNF440, TMEM239, STK25, GARRE1,
ENTHD1, RPS15A, IP6K1, ZNF558, SMCR8, AKR1C2, ERC2, DHX58, SLC25A30, SPTBN1, KIAA1549, VPS8, ZSWIM5, VCAN, ZNF783, TOM1L2, SPRYD7, PABPC1, SNPH, PRKAA2, SLCO3A1, TRIM4, SYNGR1, TANC2, FMN1,
MAN2C1, GRINA, DOK4, NRBP1, AQP5, TPRG1L, BSPRY, HERC2, PMEPA1, CCDC78, PCDH10, ZNF608, PDE3B, CLIC6, KIAA1217, TESK2, LZTS3, IKZF1, OSBP, ISG15, LRRN1, CDKN1C, KLHL29, SNX20, AGPAT4,
SAMD9L, ZSCAN30, DPP7, OPLAH, NUTM2E, DOCK3, LPIN2, PPIAP40, CHRNA3, NCOA3, PHKG2, SLC6A4, MDK, ASNS, PCGF3, GDPD5, P4HTM, CACNA1H, PHACTR4, FAM8A1, ATXN7L1, BLTP1, NPAS2, UNC93B1, TBKBP1,
KRT18, SMIM10L2B, PTPRM, AACS, DLX2, PVRIG, PLCB2, SEMA4D, COMMD6, DISP1, CEP104, MAPKAPK2, TRIM66, ECHDC2, RPL11, A1BG, NUMA1, FURIN, RBM19, SDC1, MANBA, BTN3A1, ZDHHC11B, SYBU, TPT1,
DENND6B, COL6A1, BATF, FGD3, HERC6, GMPR2, CBARP, PARP10, CIAO3, SMIM22, CPOX, DNAJC12, C2orf81, NBDY, WNT3, CELSR3, LGMN, GABARAPL1, ARID5B, AGO4, GATD3, IFT20, ZNF496, BLTP2, SYNRG,
TACC2, SLC29A2, ABTB1, GFRA3, DUSP22, NPAS1, ADAMTS6, WBP1L, SPRING1, TM6SF1, ASIC1, NFKBIA, GSTK1, ZNF671, MAP3K9, GCNA, CARMIL1, ZNF830, VPS37B, DFFA, NHSL1, NRSN2, EDARADD, TLE2, TMEM131L,
HDAC4, KIAA0319L, BTN3A3, UBE2Z, DOP1A, MKS1, ZNF776, PROX1, RNF144B, SUPT7L, MYO6, MAD1L1, CAMKK1, PLOD1, NLRP1, KCNK6, BTBD8, TLX2, MTSS2, BICD2, PDE1B, GPR137B, MACC1, EVI5, LGALS3BP,
IST1, TMEM150A, KIF7, C20orf204, RPS11, SP8, DST, ATG9A, TGFBR3, EME2, ATXN7L3B, MLKL, BLCAP, PRKCA, ACD, SMOC1, CTSO, HOXB6, ZNF585B, PABPC1L, MX2, IRGQ, PHACTR3, CCNL2, ZNF707,
SNRNP70, FUCA1, ZNF469, FBLN2, COLQ, ZZEF1, MEGF8, PLD6, MMAB, TCEAL4, ALDH3A2, TRAK1, GRAP2, GCSAM, SFRP5, ZNF546, ZNF304, FHIP1B, ARHGAP29, ALDH5A1, KDM5D, FSD1, SMARCA1, STX3, LDLRAD4,
DLL1, TRIM8, DSTYK, UBE3B, PM20D1, ACAA1, CCNDBP1, IGF2BP2, MAPK11, TAGLN, PLD2, PPARA, TMEM154, KDM5A, RHOBTB3, SOCS1, IL7R, LRATD2, SIRPA, ZNF367, PRRT1, TRAPPC10, WDTC1, XYLT2, KBTBD11,
ATOSA, GPR157, ZNF3, LMO7, TRO, NFE2L3, GORASP1, CHADL, NAGPA, DRC11, RBM5, SLC67A1, SMPD3, CYTH3, SIPA1L3, JAM3, ACSF3, TTC28, CYB561D1, FNDC3A, ASPNAT, SMAD6, IP6K2, GRAMD1A, C1orf226,
PCCA, PNPLA6, KLF14, PRKAG2, ABCC5, HECTD4, MAN2A2, PIGV, RBM43, TMEM44, VAV2, SLC33A2, IFIT2, CROCC, HIP1R, HBP1, ANO9, ALOX12B, MZB1, SLC5A3, TSPYL4, VMA22, IFNLR1, TAF8, CDK18,
RALGAPA2, CAPRIN2, HDAC7, KDM4B, ALOX5AP, KCNAB2, ZNF658, HEXA, MARCHF9, MAFK, DNAJC30, AOC2, RASSF8, EXD2, TJP3, LRP10, ACOXL, NSMF, KCNN4, RETREG3, NCKAP5L, ERO1B, ENGASE, ZNF692, KCTD1,
FAM184A, ORM1, RBM4, SLC12A9, CLBA1, PCNX2, HBA1, CNN3, MGAT4A, SYNDIG1, ERP29, JAK3, MCAM, CRACD, IQCN, DCC, FRAT2, NSD1, CNN2, AP5Z1, ZSWIM4, SPATA20, DNAJC4, PTDSS2, SEPSECS,
TBL1X, PPP1R13B, SNX9, FHIP2B, SFXN3, SMAP2, RFNG, PARP14, MTHFSD, ZNF419, ATG9B, UBE2H, UBASH3B, PLCH2, IDI2, FAM229A, ATRN, SDHAF2, FAT1, MAPT, GCC1, PXYLP1, PTK2B, YPEL5, LZTR1,
RUNDC3A, TK2, KDM7A, ATXN1, ICOSLG, RAPGEF2, OXA1L, CLTCL1, CYP4V2, CRY2, MFAP2, ZNF827, RIIAD1, PHYKPL, BMPR2, PLEKHA8, TRPC3, ARG2, ZNF586, BNIP3, CREG1, GIT2, GPR161, CRTC1, WASHC2C,
PLEKHH1, BTN3A2, GAD1, NLGN4X, TRIM21, CASP6, FAM32A, UNKL, CTC1, KCND1, TRIM56, BIN1, RPS6KL1, KLKB1, ATP8A2, NBPF3, REXO2, SUSD4, CHD8, OGA, DLX4, SBK1, FBXL12, ERICH1, AEBP1,
SACK1G, STAT6, GBA2, CAMK1D, KIAA0513, ABAT, IGSF3, ARRDC3, SLC9A7, GOLGB1, CGN, KIAA1671, BCAM, ACVR1, OTX1, NHSL3, ZNF224, CDKL5, TNRC6A, UBA7, ZNF266, ATP8B2, DHX34, F11R, ACAD10,
SPEG, CAMSAP2, MSL3, DAAM1, ACSS1, EFNB2, FBXO25, RPUSD4, OLAH, LPIN1, MGAT4B, TULP4, LIFR, TSNAXIP1, RASSF2, SEMA6C, RNF213, ARRDC1, GPRC5C, RPL30, LONRF3, TRIM73, ELMO2, UBN2, WDR37,
CTSF, CTSS, HSPA8, MAMLD1, BMF, PTPRD, B3GALNT1, FAM53C, NR3C1, MKRN3, SCARB2, KLC4, LARP6, ZKSCAN4, CTNNA1, CD4, TNNT3, MOCS1, MZF1, HSD17B4, SH3RF3, MTMR3, ABCF2-H2BK1, CPA4, CCDC57,
C2orf15, PRPF40B, CAVIN4, SPINT2, FCHSD1, TEPSIN, PARVG, ERCC5, MCF2L, QARS1, INTS1, EEF1G, NCK2, ISG20, PNKD, PLXNA1, ZXDA, RPL13A, DAB2IP, JMY, WDR59, SAMD12, ZNF518B, RHBDL3, ZNF862,
POF1B, SNX33, ZBED6, ZNF69, SH2D3A, ZFYVE9, ZNF154, SOCS2, AREL1, LOC102724560, TMEM63C, PCGF2, LTBP3, MRNIP, CTNNB1, BAG3, EIF4B, MAPK12, H3C7, PPP1R10, AFAP1L2, ETV6, STX16, BTG2, CYFIP1,
RAB11FIP4, TMSB10, MCCC1, ZNF32, HHAT, YJEFN3, FBLIM1, GPATCH3, TNK2, NATD1, NFATC1, HGSNAT, SALL3, ZBTB40, ETS1, CASTOR1, CFAP263, PLEC, TM7SF2, GRAMD2B, TMEM254, PLXNA3, PSEN1, RNASET2, BTG1,
HMBOX1, NAV1, POLR1H, CARD6, SH3PXD2A, CKAP4, PPP1R3B, PNMA6A, AQP3, GDPD1, TRIM44, NINL, MAST4, DEF8, LARGE2, SH3GL3, DENND11, RPL27A, ZNF396, SNAPC4, SERINC1, DNMT3A, PFKFB2, RGPD1, DCLK3,
CHD6, YOD1, GBP1, SQOR, FGFR3, CD53, SLC8B1, KATNIP, VILL, CEP250, ANKRD13B, TNFRSF14, ZNF75D, TAF9, SLC29A3, TRIM71, TRIB2, HCLS1, TBC1D4, FOSB, CLIP4, ARSA, CDC42BPG, CAMSAP3, GOLGA6A,
NPM2, FGF11, UBR2, APEX1, FOXO3, MVP, PHLDB3, ING4, FOXN3, SLC18B1, CHGB, VPS13B, NKD2, RAPGEF3, RGMB, ANKRD27, ANKRD24, PARP15, EPS8L2, TOB1, CLN3, ST3GAL6, PPP1R9B, PODXL, AKR1C3,
AP1G2, DAGLA, PGPEP1, CHST10, ZNF251, CLIP3, STAT2, LETM1, ZDHHC23, VGLL4, TBC1D8, FAM120B, AKAP12, TNFSF13, SSR2, SIDT2, KLF2, PARP12, BBS2, ZSWIM8, PITRM1, PAPSS1, MAP3K5, CEP164, IDH1,
RTL8C, HOMEZ, SLC25A26, TMEM63A, RUNX2, PGBDF, QSOX1, HID1, ZNF454, ADAMTSL4, TADA2B, UTRN, ITGA6, EEF1A1, ALCAM, ABCD4, HOOK2, TBC1D9B, RPL37, LITAF, TRMU, MOB3C, BIVM, GNPTAB, PLXNA2,
SLC45A1, SLC25A45, CHMP1B, RGCC, SPATA31H1, SLC26A11, ARRDC2, PLIN3, CXorf49B, KIF26B, SRSF8, SLC4A11, MXD4, BCL11A, NUDT14, ILDR2, HIPK2, KIF5A, PNRC1, YEATS2, SOS1, FMO5, MATCAP1, APBB2, CASKIN2,
CLEC16A, DHRS1, IKBKB, GOLGA8A, ENTPD4, PITPNM2, ABCA7, RETSAT, CERS4, LTBP4, ITGA3, MOB2, LRBA, GJA9, MAP3K21, RRAGD, ZC3H12A, ABLIM1, DYRK1B, RORA, TMEM198, FOXB1, TRANK1, SLC27A1, ZNF622,
OGT, FOXO1, SLC37A3, EIF3F, ASL, AKAP13, MOAP1, NUAK1, WASHC2A, PITPNC1, GALC, TTPAL, SGK3, ZNF648, TAF1C, AIF1L, RHBDD1, NFKB1, HOMER3, GALNT10, TLE6, XKR8, CHPF, AGAP3, RPL23,
ZNF140, DAZAP2, ZFTA, PLA2G12A, KLHL24, DGAT2, USP28, FKBP5, FBH1, ERCC3, NCKAP1L, EIF3L, CHRNA2, LUC7L, TBCK, OGDHL, SCAMP5, SMIM3, SMAD3, TP53BP1, RIPOR2, NRDE2, GJA3, STRIP1, LTA4H,
CBX6, HKDC1, RIPK4, GMIP, IQSEC1, CAMKMT, CREB3L2, TP53INP2, ZNF174, SH2B1, GSPT2, EEF1A2, ANKZF1, PRR5, RALB, KBTBD4, MTURN, FAM227A, PPP2R3B, NREP, PGM2L1, PPP1R26, TSC22D3, CTTN, PBXIP1,
NEURL1B, EXOC7, ASXL2, CHMP2A, JUP, CMTR1, BEND4, GBGT1, TNFRSF10B, GALNT11, BCR, NBPF1, ATXN1L, LRRC8E, BUB1B-PAK6, ABCA2, RYR3, THG1L, RCAN1, ZBED1, ARMC9, MYCBP2, PCSK4, PLEKHA4, NTNG2,
ASCC1, CFTR, MLC1, LRRC41, SNX14, NBPF8, CES3, DAAM2, ARL10, ATP6V0A1, NFIL3, IPCEF1, SOX4, MRTFB, BIRC3, RECQL5, LCN12, PLCB3, CALCOCO1, BEST3, SLC22A2, SPOCK2, COL9A3, LUZP1, PRRG4,
SYTL3, PLSCR3, CASP4, PACSIN1, GPT, MINK1, HLA-DQB2, BDH2, PHC1, ZNF337, ZFYVE1, PIP4P1, PCDHB1, SZT2, CDC42EP3, GRAMD4, MIGA2, DOCK9, ZNF691, CRELD1, NFATC4, NR4A1, MMP15, NEDD4L, PRSS12,
SPATA13, ABCB7, ARHGEF10, EPS8, MYCBPAP, GAL3ST4, YIPF1, FA2H, KIF3C, MED28, PIK3IP1, PALM, ALDH2, IGBP1, PLXNB2, MAVS, ACAD11, DGKA, FAM167A, CCDC136, GLUL, PPARG, IL16, OS9, RBM38,
CARD11, ZNF394, MKRN1, PDZD4, GRM4, MYO1B, LLGL2, ZC3HAV1, CLCN2, SLC25A47, DOK7, CLCN6, RTL10, LRSAM1, RNF215, THYN1, RPL3, NOP53, AJUBA, GOLGA8B, TIRAP, HIF1AN, COPA, FBXO44, WDR27,
YPEL2, NBR1, NOL9, NPDC1, HEMK1, JAK1, TCEAL6, ERICH5, TAMALIN, PODN, GLDC, TMEM132A, CKMT1A, CDK11A, CLASP1, ZGPAT, GRB10, TUBB4A, OBSL1, PLXNB1, DNAAF4, EML6, FKBP1B, TSNARE1, BAIAP2L2,
KHNYN, USP53, ERMP1, ZFYVE26, PRKAR2A, TCP11L2, ST6GAL1, MAGED1, BCAS3, GALNT15, ZKSCAN8, ADAMTS17, RSRP1, STAT5B, HS3ST3B1, PRDM1, SIDT1, IGSF9, EPHX2, ZNF785, KDM5B, SPINT1, IFT140, KRT2, MON1B,
DFFB, SLC2A11, SMIM29, PDLIM1, MX1, CCDC181, OR8A1, SUGP2, GOLGA3, DMAP1, TRIM41, RNF113A, GLG1, TGFA, KIFC2, RABGAP1, ACP6, TAMM41, BCL2L11, PYCARD, ZKSCAN7, ZNF610, BEX2, NDEL1, TRIM6-TRIM34,
RAB19, VPS39, DDX17, MYH7B, P2RX1, MGAT5, HSF4, TBC1D3L, GOLGA6L9, AKR1C1, OTUD4, RNASE6, WDR19, CLSTN3, PLEKHM1, VPS35L, OSBPL7, ZNF581, LRRC27, ZNF615, LMBR1L, BTBD9, SUPT6H, CD37, CRTAC1,
AFF3, THNSL1, EIF2B4, ADAR, FBXL20, SMOX, ATP7B, ZNF268, DUSP8, TOB2, AHCYL2, VAV3, DDIT4, EOMES, H1-0, ZBED4, ACSL1, PDPR, ACBD4, GLMP, NDUFA10, NEIL1, RPL29, SLC5A10, BIK,
ASB15, TRIM62, RIPK2, PGBD2, ZFYVE27, INPPL1, CHPF2, IGF2R, PHETA1, ERC1, EZH1, STMN4, DGLUCY, PGGHG, EGLN1, ATL1, DTX4, FBXO21, DCTN4, NBPF20, FZD9, STAT5A, PLOD3, TMEM43, PCNX1,
MDM4

Down-regulated or lower (1506):
AAK1, ABHD17B, ABHD3, ACADM, ACBD6, ACSL6, ACTL6A, ACTR3, ADAM17, ADAT1, ADIPOR1, ADNP2, AFF1, AFG1L, AFG2A, AHCYL1, AIF1, AIFM1, AIRIM, AK1, AK2, AKIRIN1, AKT3, ALG5, ALYREF,
AMZ2, ANAPC1, ANAPC11, ANKRD17, ANKRD40, ANLN, ANP32B, ANP32E, ANTXR2, ANXA1, ANXA7, AP3M1, AP3M2, APCDD1, API5, APIP, APLP2, APOO, ARCN1, ARF6, ARHGAP11A, ARHGAP19, ARHGEF39, ARID4A, ARIH1,
ARK2C, ARL5B, ARL6IP1, ARL6IP6, ARPC2, ARPP19, ARRB2, ASF1B, ASH2L, ASPM, ATAD2, ATAD5, ATF4, ATIC, ATL2, ATP13A3, ATP1B3, ATP23, ATP2A2, ATP5F1C, ATP5IF1, ATP5MC1, ATP5MC3, ATP5MF, ATP5MG,
ATP6V0A2, ATP6V0B, ATP6V1C1, ATP6V1H, ATPAF1, ATRAID, ATXN10, ATXN7, AUNIP, AURKA, AURKB, AXIN2, AZIN1, B3GNT2, B4GALNT1, B4GALT5, BACH2, BANF1, BARD1, BAZ1B, BCL2, BCOR, BID, BIRC5, BLM,
BLTP3B, BMP10, BMP2K, BOLA2-SMG1P6, BOLA3, BORA, BRAF, BRCA1, BRCA2, BRD10, BRI3BP, BRIP1, BRIX1, BTBD7, BTRC, BUB1, BUB3, C12orf57, C12orf75, C17orf58, C17orf75, C1orf74, C1QBP, C4orf46, C5orf22,
C8orf33, CA8, CABLES2, CALM1, CALML4, CALU, CAMK4, CAMKK2, CARS1, CBFB, CBX1, CBX5, CCDC121, CCDC7, CCNA2, CCNB1, CCNB2, CCND3, CCNE1, CCNE2, CCNH, CCNJ, CCNK, CCR8, CCT2,
CCT4, CCT5, CCT6A, CCT7, CCT8, CCZ1B, CD1B, CD1C, CD1E, CD226, CD28, CD300A, CD38, CD44, CD47, CD63, CD82, CDC123, CDC20, CDC23, CDC25A, CDC40, CDC45, CDC6, CDC7,
CDC73, CDCA2, CDCA3, CDCA4, CDCA5, CDCA7, CDCA7L, CDCA8, CDIN1, CDK1, CDK13, CDK17, CDK19, CDK2, CDK2AP1, CDK6, CDKN1B, CDKN2AIP, CDKN2C, CDKN2D, CDKN3, CDR2, CEBPG, CENPA, CENPH,
CENPI, CENPL, CENPM, CENPN, CENPO, CENPP, CENPS-CORT, CENPU, CENPW, CENPX, CEP112, CEP135, CEP19, CEP192, CEP20, CEP295, CEP41, CEP55, CEP76, CERS2, CFAP20, CFAP46, CFAP68, CHAF1A, CHAF1B,
CHCHD3, CHD9, CHEK1, CHEK2, CHI3L2, CHKA, CHMP5, CHRAC1, CHST11, CHST15, CHSY1, CHUK, CHURC1, CIP2A, CIRBP, CISD2, CKAP2, CKAP2L, CKAP5, CKLF, CKS1B, CLIC1, CLOCK, CLPX, CLSPN,
CLTC, CMSS1, CNBP, CNOT11, CNOT2, CNOT9, COA1, COA7, COASY, COG2, COPRS, COPS3, COPS8, COX17, COX5A, CPAP, CPO, CPSF6, CPVL, CRCP, CREM, CRIM1, CRKL, CRLF3, CS,
CSNK2A2, CSPP1, CST7, CTCF, CTDSPL, CTDSPL2, CTLA4, CTNNAL1, CTNNBIP1, CTPS1, CTSG, CUL3, CUL5, CUTC, CYB5A, CYB5B, CYB5R5, CYP1B1, CYRIB, DAD1, DAND5, DARS2, DBF4, DBR1, DCAF1,
DCAF12, DCAF13, DCAF7, DCK, DCLRE1B, DCPH1, DCTPP1, DCUN1D2, DDHD1, DDI2, DDIAS, DDIT3, DDX1, DDX42, DDX46, DDX47, DDX56, DEK, DENND6A, DENR, DEPDC1, DERA, DESI2, DEUP1, DGUOK,
DHDDS, DHFR, DHX15, DHX9, DIAPH1, DIAPH3, DIMT1, DIS3L, DKC1, DLAT, DLGAP5, DNA2, DNAJB11, DNAJC5, DNAJC8, DNAJC9, DNMT1, DNMT3B, DNTT, DOCK10, DONSON, DPEP2, DPH3, DPH6, DPP10,
DPY19L2, DPYSL2, DR1, DRAP1, DSCC1, DSN1, DTL, DTYMK, DUSP12, DUT, DYNC1LI1, DYNLL1, DYNLT2B, DYRK1A, DYRK2, E2F2, E2F3, E2F7, E2F8, EAF1, EBAG9, EBNA1BP2, ECHDC1, ECT2, EEF1AKMT1,
EI24, EIF1, EIF2AK3, EIF2B1, EIF2B3, EIF2S1, EIF2S2, EIF4EBP2, EIF4G2, EIF4H, EIF5, ELAVL1, ELF2, ELF4, ELOC, ELOVL4, ELOVL5, ELOVL6, EMC2, EMC4, EMC7, EME1, EML4, EMSY, ENOPH1,
EPB41, EPCAM, EPHA1, ERBB4, ERCC8, ERH, ERI2, ERLIN2, ESCO2, ESD, ESPL1, ETF1, ETFA, ETV4, ETV5, EXO1, EXOC6, EXOSC1, EXOSC9, EZH2, EZR, FADS2, FAF1, FAF2, FAM111B,
FAM120C, FAM133B, FAM216A, FAM76A, FANCC, FANCD2, FANCI, FARSB, FBXO43, FBXO45, FBXO48, FBXO5, FDFT1, FDPS, FDX1, FECH, FEM1B, FEN1, FERRY3, FGR, FHL2, FIRRM, FKBP1A, FMNL3, FOXJ2,
FOXJ3, FOXM1, FOXN2, FOXP1, FOXRED2, FSAF1, FSBP, FUBP3, FUNDC2, FUS, FXYD2, FXYD6-FXYD2, FYN, G2E3, GABPB1, GALNT1, GARS1, GART, GATA3, GBE1, GCLM, GDF10, GEMIN2, GEN1, GFPT1,
GGCT, GHITM, GINS1, GINS2, GINS3, GINS4, GK, GLO1, GLOD4, GLRB, GLRX3, GLRX5, GMEB1, GMFG, GMNN, GMPS, GNA13, GNAQ, GNB1, GNG4, GNG5, GNL3, GNPAT, GNPNAT1, GOLPH3,
GOT2, GPATCH11, GPATCH4, GPN3, GPSM2, GRB2, GRID1, GRPEL2, GSPT1, GSTCD, GSTO1, GTF2A1, GTF2H2C, GTF2H3, GTF3A, GTPBP4, GTSE1, GUCY1A2, H1-2, H2AZ1, H2AZ2, H2BC9, HADH, HASPIN, HAT1,
HAUS1, HAUS2, HAUS8, HDAC1, HDAC9, HDDC2, HDHD2, HELLS, HIGD1A, HIKESHI, HINT1, HINT3, HIPK1, HIVEP2, HJURP, HLTF, HMGA2, HMGB1, HMGB2, HMGB3, HMGCS1, HMGN1, HMGN2, HMGXB4, HMMR,
HNRNPA2B1, HNRNPA3, HNRNPAB, HNRNPC, HNRNPD, HNRNPF, HNRNPH3, HNRNPK, HNRNPL, HNRNPM, HNRNPR, HNRNPU, HNRNPUL1, HNRNPUL2, HPRT1, HPS4, HROB, HS2ST1, HSF2, HSP90AA1, HSPA14, HSPA9, IARS1, IARS2, ICMT,
ICOS, ID2, ID3, IDH3A, IDI1, IDS, IER3, IFRD1, IGF2BP3, IGLL1, IL26, IL2RB, IL32, IL4, ILF2, ILF3, ILKAP, IMMT, ING1, INO80C, INPP4A, INSIG1, INTS12, IPO5, IQGAP1,
IQGAP2, ISM1, ISOC1, ITGA1, ITGA4, ITGAE, ITGAL, ITGB1, ITGB1BP1, ITGB3BP, ITM2A, ITM2B, ITPRIPL1, JADE1, JADE2, JPT1, JPT2, KANSL2, KARS1, KAT6A, KATNAL2, KCMF1, KCNK5, KCTD11, KCTD9,
KDELR2, KDM3A, KHDRBS1, KIF11, KIF14, KIF15, KIF20A, KIF20B, KIF22, KIF23, KIF24, KIF2C, KIF4A, KIF5B, KLF10, KLF6, KMT2A, KMT5A, KNL1, KNOP1, KNSTRN, KNTC1, KPNA2, KPNA3, KPNB1,
L2HGDH, LAP3, LAPTM5, LBR, LCMT2, LCP2, LDHA, LDHB, LDLR, LEO1, LEPROT, LEPROTL1, LILRB2, LIN54, LIN9, LIX1L, LMBRD1, LMBRD2, LMNB1, LNPK, LOC102724023, LONP1, LONRF1, LPAR5, LRCH1,
LRIG1, LRP11, LRP12, LRP8, LRR1, LRRC20, LRRC42, LRRC58, LRRC59, LRRC8D, LRRFIP1, LRRFIP2, LSM12, LSM3, LSM4, LTB, LYAR, LYPD4, LYRM7, LZTFL1, MACROH2A1, MAD2L1, MAGED4, MAGOHB, MAGT1,
MAP2K1, MAPK1, MAPK14, MAPK3, MAPK6, MAPK9, MAPKAP1, MAPRE1, MAPRE2, MASTL, MAT2A, MBNL1, MCCC2, MCFD2, MCM10, MCM3, MCM4, MCM6, MCM8, MCMBP, MCUB, MCUR1, MDH1, MDM2, MED12,
MED14, MED30, MELK, METTL21A, MEX3C, MICAL2, MICU1, MIDEAS, MIS18A, MKI67, MKKS, MKRN2, MLEC, MLH1, MLLT10, MLLT11, MLXIPL, MMS22L, MND1, MOB4, MORF4L1, MPC1, MRM2, MROH8, MRPL11,
MRPL21, MRPL35, MRPL37, MRPL48, MRPL51, MRPL58, MRPS11, MRPS15, MRPS18B, MRPS35, MRPS6, MRTO4, MSH2, MSH3, MSH6, MSI2, MTBP, MTCH2, MTDH, MTFR2, MTHFD1, MTHFD1L, MTHFD2, MTMR1, MTO1,
MTPN, MTRR, MTX2, MUSK, MYBL1, MYBL2, MZT1, NAA15, NAA25, NAB1, NAB2, NABP2, NACA, NAE1, NANOS1, NANP, NAPG, NASP, NAT8, NCAPD2, NCAPD3, NCAPG, NCAPG2, NCAPH, NCBP1,
NCBP2, NCKAP1, NCOA1, NCOA6, NCOR2, NDC1, NDC80, NDFIP1, NDRG2, NDUFA6, NDUFAB1, NDUFB4, NDUFS1, NECTIN3, NEDD4, NEIL3, NEK2, NEMP1, NEMP2, NETO2, NF1, NFATC3, NFU1, NFYA, NFYB,
NGRN, NHLRC2, NIF3L1, NIP7, NIT2, NKG7, NLRP2B, NME1, NME6, NMT2, NNT, NOL7, NOM1, NOP56, NOTCH4, NPM3, NPR2, NPTN, NQO1, NQO2, NR2C2AP, NRDC, NRF1, NSD2, NSF,
NSFL1C, NSMAF, NSUN2, NT5C2, NT5C3A, NTAN1, NTAQ1, NTPCR, NUCKS1, NUDT15, NUDT19, NUDT4, NUDT5, NUF2, NUP153, NUP155, NUP160, NUP205, NUP35, NUP43, NUP50, NUP54, NUP58, NUP88, NUP93,
NUSAP1, NUTF2, ODF2, OIP5, ORC6, OSBPL11, OSBPL8, OSGIN2, OST4, OXCT1, OXNAD1, P4HA1, PA2G4, PABIR2, PACSIN2, PAICS, PALM2AKAP2, PANK1, PAPOLA, PARK7, PARL, PARN, PARP2, PATL1, PBK,
PBRM1, PCBP2, PCDHB11, PCLAF, PCMT1, PCNA, PCSK5, PDCD5, PDCL, PDCL3, PDE12, PDE8A, PDGFC, PDIA4, PDIA6, PDIK1L, PDP2, PDSS1, PDZD11, PEAK1, PELO, PFDN2, PGAM4, PGBD1, PGK1,
PHC3, PHF10, PHF5A, PHTF2, PIAS1, PIAS3, PIGK, PIGU, PIGX, PIP4P2, PITPNA, PITPNB, PKM, PKNOX1, PKP1, PKP4, PLAA, PLCB1, PLCH1, PLEKHA3, PLGRKT, PLK4, PLP2, PLS1, PLSCR1,
PNO1, PNPT1, POC1A, POLA1, POLA2, POLD3, POLE2, POLE3, POLH, POLK, POLR1A, POLR2B, POLR2C, POLR2D, POLR3B, POLR3K, POU2F1, PPIA, PPIH, PPIL1, PPIL3, PPM1A, PPM1D, PPP1CC, PPP1R8,
PPP1R9B, PPP2R2A, PPP2R2D, PPP3CA, PPP3R1, PPP4R1, PPP6C, PPY, PRADC1, PRC1, PRDX1, PRDX3, PRELID1, PRELID3B, PRIM1, PRIM2, PRKAB1, PRKACB, PRKCA, PRKCH, PRKDC, PRMT3, PRMT5, PRPF3, PRPF38B,
PRPS1L1, PRPS2, PRR11, PRR19, PRXL2A, PSAT1, PSIP1, PSMA1, PSMA2, PSMA6, PSMA7, PSMB1, PSMB2, PSMB3, PSMB4, PSMC1, PSMC2, PSMC3IP, PSMC5, PSMD1, PSMD11, PSMD13, PSMD14, PSMD2, PSMD7,
PSMD8, PSME1, PSME2, PSME4, PSMG1, PSPH, PSRC1, PTER, PTGES3, PTMA, PTPN6, PTPRE, PTS, PTTG1, PUDP, PUM2, PUS7, PXMP2, PYROXD1, QNG1, QRSL1, QSER1, RAB14, RAB1A, RAB27A,
RAB28, RAB33B, RAB35, RAB6A, RAB7A, RAB8A, RACGAP1, RAD18, RAD23A, RAD23B, RAD51, RAD51AP1, RAD51C, RAD51D, RAD54B, RAD54L, RAI1, RAN, RANBP1, RANBP9, RB1, RBBP4, RBBP7, RBL1, RBM17,
RBM28, RBM3, RBMX, RBMX2, RBX1, RCAN2, RCC1, RCOR1, RECQL, REEP3, REPS1, REXO5, RFC2, RFC4, RFC5, RFT1, RFWD3, RGL4, RGMA, RGS16, RGS3, RGS9BP, RHOA, RHOT1, RHOU,
RIMOC1, RIOK1, RIPK1, RLIG1, RMC1, RMI1, RMI2, RNASE1, RNASE3, RNASE7, RNASEH1, RNASEH2B, RNF115, RNF13, RNF145, RPA3, RPF1, RPGR, RPIA, RPL35, RPL39L, RPN1, RPN2, RPP30, RPRD1B,
RPS6KA5, RRAD, RRM1, RRM2, RRS1, RTTN, RUMY1, RUMY2, RUMY3, RUMY4, RUNX1, RWDD4, S100A4, S100PBP, SAAL1, SACM1L, SAE1, SAMD8, SAP30, SAR1B, SASS6, SAXO6, SCAF8, SCCPDH, SCD,
SCRN3, SDC4, SDE2, SDHB, SEH1L, SELENOI, SELENOK, SELENOT, SELL, SENP1, SENP2, SEPHS1, SEPTIN11, SEPTIN2, SEPTIN6, SEPTIN7, SERBP1, SERTAD2, SET, SETD7, SETMAR, SF3A3, SF3B6, SFMBT2, SFPQ,
SFXN1, SGO1, SH2D1A, SH3BP5, SHCBP1, SHMT1, SHQ1, SIN3A, SKA1, SKA2, SKA3, SKIC8, SKIDA1, SLAIN1, SLAIN2, SLBP, SLC16A6, SLC16A7, SLC20A1, SLC25A15, SLC25A17, SLC25A32, SLC25A40, SLC25A5, SLC31A1,
SLC35B1, SLC35B4, SLC35D4, SLC39A6, SLC39A8, SLC39A9, SLC41A1, SLC43A3, SLC44A1, SLC51B, SLC71A2, SLC7A1, SLC7A11, SLC9A7, SLC9D1, SLCO1B1, SLF1, SMAD2, SMC1A, SMC3, SMC4, SMG7, SMIM13, SMIM19, SMIM34,
SMU1, SNAP29, SNAPC1, SNRNP27, SNRNP40, SNRPA1, SNRPB, SNRPC, SNRPD2, SNRPD3, SNRPF, SNRPG, SNTB2, SNU13, SOAT2, SOD1, SOD2, SOX5, SP3, SP4, SPACA4, SPAG5, SPC24, SPC25, SPCS3,
SPDL1, SPECC1L, SPRY4, SPSB2, SRBD1, SRGAP2C, SRP72, SRP9, SRR, SRRD, SRRM1, SRSF1, SRSF2, SRSF3, SRSF4, SRSF9, SSBP1, SSBP2, SSR3, SSRP1, ST3GAL4, STAG2, STAM, STAMBP, STAU2,
STEEP1, STIL, STIP1, STK17B, STK24, STK32B, STK39, STOML1, STOML2, STOX1, STRA6, STRBP, STRN, STS, STT3B, STX2, SUCLG2, SUMO2, SUPV3L1, SUV39H2, SV2A, TAB2, TACC1, TACC3, TADA1,
TADA2A, TAF15, TAF2, TAF3, TAF4, TAF5, TAGLN2, TARDBP, TARS1, TBC1D31, TBC1D5, TBP, TCAIM, TCERG1, TCF19, TCF7L2, TCFL5, TCP1, TDP1, TENT2, TENT4A, TEX10, TEX19, TFDP1, TFRC,
TGDS, THAP5, THRA, TIAM1, TICRR, TIGD4, TIMELESS, TIMM10, TIMM23, TIPIN, TK1, TM7SF3, TMBIM6, TMED10, TMED2, TMED5, TMEM106C, TMEM126A, TMEM14C, TMEM158, TMEM18, TMEM181, TMEM183A, TMEM209, TMEM68,
TMEM97, TMEM9B, TMPO, TMSB4X, TMTC4, TMX1, TMX4, TNFAIP3, TNRC6B, TNRC6C, TOMM20, TOMM22, TOMM5, TOMM70, TOP2A, TOPBP1, TOR1A, TOX, TOX4, TPM3, TPM4, TPST2, TPX2, TRAPPC13, TRAPPC3,
TRERF1, TRIM24, TRIM33, TRIM69, TRIP13, TRMT2B, TRMT6, TSEN15, TSHR, TSLIG3B, TSPAN2, TTC27, TTF1, TTF2, TTK, TUBA1B, TUBA1C, TUBD1, TUBGCP3, TWSG1, TXN2, TXNDC12, TXNDC16, TXNDC5, TXNL1,
TXNL4A, TXNRD1, TYMS, U2AF1, UBA2, UBE2A, UBE2C, UBE2D2, UBE2G1, UBE2G2, UBE2I, UBE2L3, UBE2T, UBE2V2, UBE4A, UBQLN1, UBR5, UBR7, UBXN10, UBXN2B, UCK2, UEVLD, UGCG, UMPS, UNG,
UQCC2, UQCC4, UQCRH, UQCRHL, UQCRQ, URI1, USF3, USP1, USP11, USP14, USP32, USP39, UTP11, UTP15, UTP4, UXT, VAMP3, VANGL1, VBP1, VCF1, VDAC1, VDAC2, VEZF1, VKORC1L1, VPS35,
VPS37A, VPS72, VRK1, VTI1B, WARS2, WDHD1, WDR41, WDR43, WDR76, WEE1, WRN, WSB1, WSB2, WT1, WTAP, WWC3, XPO1, XPO5, XPOT, XRCC2, XRCC6, XTBD1, XYLB, YAF2, YARS1,
YBX1, YRDC, YWHAE, YWHAH, YWHAQ, YY1, ZBTB2, ZC3H6, ZC3H7A, ZCCHC8, ZCRB1, ZDHHC3, ZEB1, ZFAND3, ZFP1, ZFP36L1, ZFR, ZGRF1, ZHX1, ZNF117, ZNF207, ZNF318, ZNF331, ZNF367, ZNF410,
ZNF429, ZNF519, ZNF530, ZNF652, ZNRF2, ZWINT
